Organism: Mus musculus
Source: Enrichr library HDSigDB Mouse 2021
Set type: gene signatures collected for Huntington's disease research
Resource: https://www.hdinhd.org/

Genes (19):
- Arg2 (arginase type II)
- Cirbp (cold inducible RNA binding protein)
- Cnr1 (cannabinoid receptor 1)
- Crym (crystallin, mu)
- Cyp26b1 (cytochrome P450, family 26, subfamily b, polypeptide 1)
- Dclk1 (doublecortin-like kinase 1)
- Dusp4 (dual specificity phosphatase 4)
- Dusp5 (dual specificity phosphatase 5)
- Egr4 (early growth response 4)
- Etv5 (ets variant 5)
- Lamb1 (laminin B1)
- Nr4a2 (nuclear receptor subfamily 4, group A, member 2)
- Pde10a (phosphodiesterase 10A)
- Rsrp1 (arginine/serine rich protein 1)
- Scg2 (secretogranin II)
- Sh3glb2 (SH3-domain GRB2-like endophilin B2)
- Slc17a7 (solute carrier family 17 (sodium-dependent inorganic phosphate cotransporter), member 7)
- Vsnl1 (visinin-like 1)
- Zp2 (zona pellucida glycoprotein 2)

Set: Genes Down-Regulated In HD Grade 2 Markers In Human Cerebellum (HG-U133A) GSE3790
Study: GSE3790
